Organism: Homo sapiens
Source: Harmonizome dataset Tahoe Therapeutics Tahoe 100M Perturbation Atlas
Set type: drug perturbation
Association: gene-drug perturbation associations by differential expression of gene following drug perturbation
Measurement: gene expression by RNA-seq

Increased expression (100):
HSP90AB1 EIF5B WNK1 EGFR PIBF1 GLIS3 PRRC2B EIF4G2 EEF1G GNAQ TRIO NFE2L1 GCC2 RPLP1 GLS2 TPM3 FNBP1 CRIM1 KCNMA1 LMBR1 TRAPPC9 FNIP1 TCF12 RAB7A NRIP1
SCFD1 RPS20 CCNL1 YBX1 TOP1 DNAJC5 TRIM56 EMSY NUCKS1 AKAP12 PTGS2 NAMPT SPARC GPHN EPRS1 RPS6 RPS8 FTH1 GMDS EEF1A1 KDM4C CD44 ALCAM IGF2BP3 STK38
TEAD1 STT3B FRMD5 SLC38A1 GPC6 PTPRG WTAP CPLANE1 CSNK1A1 ENSA RAD21 FBXW11 ETF1 TENT5A CAMSAP2 RAPGEF6 ZNF207 TNKS DDX56 PPHLN1 POLR2A ROCK2 SSBP2 SETX LUC7L3
LSM14A PRKCA PABPC1 RPL12 SASH1 RPS5 PODXL HYOU1 VCP FAM120B HSP90AA1 DIS3 EGR1 NAP1L1 CALM2 RABGEF1 LRP6 FLNA RPRD2 SYAP1 ACTR3 EIF2AK2 NALF1 TBC1D15 ARFGEF2

Decreased expression (100):
ERO1A, GRB10, HSP90B1, SEMA3C, NPEPPS, ITGA2, ZC3HAV1, MGAT5, LMO7, ANXA2, DSCAM, MAGI2, LAMB3, PARD3, FN1, MYO1E, NDRG1, NEBL, SMURF1, PITPNC1, RSAD2, B4GALT5, AHNAK, GAPDH, BACE2,
CD55, LOC112694756, ERRFI1, HSPA5, GOLGB1, KRT17, SAMD4A, KANSL1, AKAP13, WARS1, BTG1, DOCK5, GPRC5A, ATOSA, ABHD17C, KIAA1217, DSG2, RIGI, P4HB, PTPN12, ZFAND3, GFPT1, SMYD3, USP53, ZMYM2,
DOCK4, SVIL, ANKRD17, MYCBP2, WDR45B, LMAN1, MAPK6, CEACAM5, ITCH, SAMD9, RUFY1, KLF5, TMTC2, ANKRD11, GBE1, AUTS2, LNPEP, CNOT2, AKAP9, INPP4B, GPCPD1, MYOF, PPARD, RORA, UBE2H,
FNDC3A, SETD5, TRA2A, CEP350, ARHGAP26, STAG2, MYO5A, TANK, AGO2, TXNIP, F3, LDHA, MTSS1, ENO1, ZNF638, HOOK3, AFF4, ERC2, GULP1, SAR1A, IGFBP3, BMAL2, CDCP1, MBD5, HERC4

Gene set: Epirubicin (hydrochloride)_NCI-H2122
Epirubicin (hydrochloride) perturbation in NCI-H2122 cell line (Tahoe Therapeutics)
